Gene list: Neuronal Community 7 Gene Signature PMID26060301
Species: Homo sapiens
Database: Enrichr library HDSigDB Human 2021
Study: PMID:26060301
Set type: gene signatures collected for Huntington's disease research
Resource: https://www.hdinhd.org/

Genes (10):
GLYCTK, CAPN15, RRP7BP, TRIM34, C4BPA, SAP25, LPCAT1, RBP2, TMCO4, RRP7A
